Organism: Homo sapiens
Source: Harmonizome dataset Carcinogenome Chemical Perturbation Carcinogenicity Signatures
Set type: small molecule perturbation
Association: gene-small molecule perturbation associations by differential expression of gene following small molecule perturbation
Measurement: gene expression by L1000 assay

Increased expression (16):
- PRKCH (protein kinase C eta)
- HBA1 (hemoglobin subunit alpha 1)
- SIRT3 (sirtuin 3)
- PYCR1 (pyrroline-5-carboxylate reductase 1)
- WASF3 (WASP family member 3)
- RIC8A (RIC8 guanine nucleotide exchange factor A)
- PKIG (cAMP-dependent protein kinase inhibitor gamma)
- GLI3 (GLI family zinc finger 3)
- TMEM80 (transmembrane protein 80)
- IFITM3 (interferon induced transmembrane protein 3)
- DEAF1 (DEAF1 transcription factor)
- HPN (hepsin)
- PSMD13 (proteasome 26S subunit, non-ATPase 13)
- CPA4 (carboxypeptidase A4)
- CEP70 (centrosomal protein 70)
- GATA2 (GATA binding protein 2)

Decreased expression (20):
- MAPK13 (mitogen-activated protein kinase 13)
- LPGAT1 (lysophosphatidylglycerol acyltransferase 1)
- TNFRSF21 (TNF receptor superfamily member 21)
- GRN (granulin precursor)
- MCUR1 (mitochondrial calcium uniporter regulator 1)
- MRPS2 (mitochondrial ribosomal protein S2)
- GFUS (GDP-L-fucose synthase)
- ELOVL4 (ELOVL fatty acid elongase 4)
- VIM (vimentin)
- CD48 (CD48 molecule)
- NLRP2B (NLR family pyrin domain containing 2B)
- HEBP1 (heme binding protein 1)
- SORBS3 (sorbin and SH3 domain containing 3)
- CHMP2A (charged multivesicular body protein 2A)
- PRPF38B (pre-mRNA processing factor 38B)
- POF1B (POF1B actin binding protein)
- TMED3 (transmembrane p24 trafficking protein 3)
- MFHAS1 (multifunctional ROCO family signaling regulator 1)
- UBA2 (ubiquitin like modifier activating enzyme 2)
- SLC35A1 (solute carrier family 35 member A1)

Gene set: CRCGN015_MCF10A_48H:K24
tris(2-chloroethyl) phosphate 11.14 um perturbation at 48 h in MCF10A (Carcinogenome)
